Organism: Rattus norvegicus
Source: Enrichr library DrugMatrix
Set type: genes differentially expressed in rat or human cells and tissues after a compound
Resource: https://ntp.niehs.nih.gov/drugmatrix/

Up-regulated or higher (294):
Pxmp2, Glul, Cfi, Ndfip1, Scfd1, C1s, Ung, Pacc1, Lman1, Ssr2, Tmem97, Copz1, Manf, Cltc, Atp5f1d, Atp6v1a, Hadh, Esd, Mrps16, Mtch2, Bud31, Micos10, Scn4a, Mrpl16, Fmo5,
Sert1, Serp1, Dynlt3, Cycs, Stat3, Guk1, Dnajb9, Marchf6, Etf1, Pck1, Slc3a2, Slc25a10, Mmd2, Gc, Vtn, Abcc2, Cdc50a, SULT1C1, Akr1c14, Usp14, Psmb2, Asgr1, Ndufb10, Sec11a, Ssr3,
Rab11a, Cp, Mrpl43, Rpl39, Osgin1, Ctsc, Nploc4, Kynu, Uso1, Psma4, Ceacam1, Retsat, Cideb, Psmd4, Orm1, Tat, LOC685548, Gsta2, Gk, Abcb11, Psma6, Ninj1, Slc10a1, Ctsd, Magt1,
Enpp1, Cpb2, LOC120102456, Akr1a1, Vdac3, Psmb10, Sdf4, Rps11, Ppp2r1b, Plpp3, Gpnmb, Arf4, Psenen, Decr1, Sub1, Apoa1, Tceal8, Higd2a, Mdh2, Tmed9, Shfl, Eif2s2, Eif5, Pbld1, Pon1,
Crot, Rbis, Lcat, Ciapin1, Psmd6, Ndufa5, Sc5d, Snw1, Prdx1, Psma5, Lyve1, Serping1, Fbp1, Cyp8b1, Shmt2, Gfm1, Ndufb8, Nfe2l2, Stk38, Cbs, Nme2, Ltn1, Cyb5a, LOC366772, Pdia5,
Emc10, Fndc3a, Cyp2a2, Dlc1, Rab5if, Slc22a18, Ddc, Ei24, Nqo1, Psmc2, Tspan12, Sccpdh, Acsm2, Comt, Stag1, Clu, Pxmp4, Kdelr2, Puf60, Cdh17, Rbp1, Adora3, Depp1, Psme1, Acadvl,
Psmd2, Slc31a2, Dync1li2, C4bpa, Cldn3, Dnajc12, Gstt3, Plaa, Uxt, Cyp3a23-3a1, C4bpb, Atp2b1, Dmgdh, Nptxr, Pdia3, Cela1, Itih3, Fah, Tfg, Rdh7, P4hb, Ugdh, Tmem205, Hp, F5,
Lamp2, Psmb3, Rtcb, Eif2s1, C3, Gnpnat1, Sds, Upb1, Akr1d1, Serpina11, Trappc13, Fabp7, Mgat2, Secisbp2l, Ethe1, Rnasek, Clp1, Hao2, C9, Spp2, Sec23b, Snrnp25, Uba2, Hsd17b2, Eif2s3,
Psmc5, Cdh1, UGT1A6, Psma2, Fetub, Psma1, Babam2, Fndc3b, Btf3, Yipf5, Cks1b, Tbce, Papss2, Plrg1, Lage3, Gdi2, Igfbp2, Creld2, Cstb, Smim14, Ddx6, Serpind1, Spcs3, G6pc1, Cyp3a9,
Cdo1, Lrp1, Fmo3, Mpc1, Cxcl12, Ppif, Snrpb, Yipf1, C2, Baat, Itih4, Lcn2, Cavin3, Txn1, Scp2, Rad23b, Cyp2e1, Vdac2, Oaf, Cyp1a1, Rps20, Apcs, Mmp2, Cyp1a2, Myh9,
Cyp7a1, Gne, Mtpn, Copb2, Sdc2, LOC100910973, Apoa2, Canx, Wbp2, Kat2b, Cyp2c22, Hspa13, Churc1, Hspa5, Ctla2a, Adtrp, Serpina3c, Agxt2, Ptpn21, Immt, Prkd3, Uqcrc2, Hmgn1, Gars1, Usp5,
Rnf10, Skic8, Psme2, Ppa1, Pitpnb, Arhgap8, Pdia4, Atp5pb, Psmb7, Eci3, Slc19a2, Abhd2, Slc38a4, Tubb4b, Fbxo9, Eif4e, Nudt21, Selenop, HSD3B

Down-regulated or lower (306):
Dnase1l3, Tsc22d3, Cxcl9, Echdc2, Mfsd2a, Ces1c, RGD1561181, Usp2, Ccdc47, Larp4b, Pccb, Cdkn1a, Bnip3l, Acadm, Gck, Bckdhb, Grpel1, Gnmt, Abcc6, Clta, Sigmar1, Acaa2, Hrg, Lsr, Aadac,
Pgm1, Tmt1a, Tmem218, Dio1, Apoe, Enpp3, LOC679725, Mrpl18, Bmal1, Ndel1, Bola1, Apoa5, Acaa1b, Pigr, Cnppd1, Jtb, Hacl1, Mgst1, Dusp3, Cmbl, Acox2, LOC120101643, Cisd1, Tmem14c, Serpina10,
Ephx2, Cd1d1, Trappc6a, Acat1, Selenof, Mpp1, Nnt, Ldhal1, Grhpr, Gchfr, Rpl6, Srd5a1, Chst10, Selenbp1, Urod, Slc27a2, Pgk1, Sult1c2a, Cabp1, Zfp354a, Cdc42ep4, Pex11a, Dpp4, Inmt, C1qc,
Chka, Napa, Dram2, Wbp1l, Macroh2a1, Alb, Pold4, As3mt, Hadhb, Fahd2a, Alad, Park7, Cd14, Nupr1, HIST1H4B, Fth1, Pecr, Chpt1, Rpl32, Hmgcs1, Maob, Tmem150a, Mpst, Slc16a1, Pgam1,
Mtarc1, Mat1a, Cyp2c6, Ugp2, Alas1, Atp1b1, Pnrc1, Gfer, Amfr, Clpx, C1qa, Tst, Cebpa, Aadat, Aldh3a2, Tgoln2, Etfb, C17h6orf62-ps1, Atp5mc2, Nrep, Nlgn2, Phb2, Glod5, Gbe1, Slco2b1,
Acsl5, Txndc15, Ca3, Prodh2, Ugt2b15, Rpl12, Tmem176a, Khk, Adhfe1, Acsl4, Gstm1, Gsta3, Psmb4, G0s2, Tmem183a, Sult1a1, Cpn1, Pabir1, Popdc2, Rps8, Tpsb2, Ftcd, Tsku, Rack1, Cyp2c11, Tpt1,
Npc2, Hibadh, Cyp3a18, Bsg, Ang, Pnp, Prph, Snx3, Mtarc2, Igfbp3, Crat, Creg1, Zfx, Selenow, Sephs2, Uox, Bkgd, Rdh16, Apeh, Ahcy, Smpd1, Bri3, Rps3a, Cth, Pmvk,
Zfand6, Btbd2, Prdx4, Mrps35, Mgmt, Sptbn1, Prkci, Atp5po, Map2k5, Enc1, Aldh6a1, Bach1, Atp5f1a, Smad5, Gda, Pgrmc2, Agpat2, Rab17, Cd302, C13h1orf115, Nr1i2, Rnf8, Mcrip2, Pts, Phlda3,
Rps19, Abat, Ehhadh, Zfp36l1, Ppp1r3c, Cisd3, Mrpl9, Tgm2, Glyatl2, Wfdc2, Hectd1, Slpi, Mif, Gnb1, Macrod1, Pah, Sar1b, Adh1c, Prkra, Hprt1, Rpl29, Tacr1, Tcp1, Hspa8, Adi1,
Slc22a7, Ctss, Adh7, Prodh1, Rps17, Slc17a5, Slc25a25, Psmg1, Rnase4, Insig2, Ctdsp1, Ldha, Apoc1, Plk2, Ibsp, Acadl, Lamp1, Ankrd46, Lipc, Mrpl28, Sts, Os9, Pgap2, Tprg1l, Plbd2,
Mst1, Mlycd, Sorbs1, Ap1ar, Pon2, Hsd17b10, Cox5a, Isca2, Eif3h, Dexi, Acads, Hsd3b7, Tm4sf4, Nedd8, Uqcrh, Tns1, Naxe, Stt3b, Stac3, Grn, Slc37a4, Fabp1, Fads2, Nedd4, Isca1,
Nrbp2, Ip6k1, Vmp1, Acsl1, Acox1, Sult1e1, Mcee, Oplah, Use1, Hexa, Vps51, Tmem256, Slc25a20, Ces1e, Rb1, Npm1, Ndufb5, Cyp4f6, Hmga2, Ccl22, Sult2a1, Dsp, Cox7a2l, Fcgrt, Tm9sf2,
Pemt, Ccl6, Klc4, Pttg1ip, Fam120a

Set: Alpha-Naphthoflavone-80 mg/kg in CMC-Rat-Liver-28d
